Organism: Homo sapiens
Source: Harmonizome dataset Tahoe Therapeutics Tahoe 100M Perturbation Atlas
Set type: drug perturbation
Association: gene-drug perturbation associations by differential expression of gene following drug perturbation
Measurement: gene expression by RNA-seq

Increased expression (100):
CAPRIN2 EZR MT2A DST WWTR1 ITGB1 JUN SLC4A7 SPAG9 TMSB10 RPS19 KMT2E RPL36 EGR1 BIRC3 JMJD1C PTPN12 RPS12 TSC22D2 RPL4 ERRFI1 ERO1A ITPR3 SQSTM1 MACF1
RAI1 VMP1 RBM39 RPL35 RPS18 ANGPTL4 WSB1 AMPD3 TXNRD1 BCAR3 ENO2 PTP4A2 RPL18 MINDY2 RPS27 TMEM41B FTL IGF2BP2 LOC102724023 RPL26 FTH1 AREG PRRC2B RPS2 SMAD3
TOP1 BRD2 PPP1R15A MYH9 RPS17 NPEPPS FMNL2 SDK1 KTN1 SRRM2 USP36 ANKRD12 ZNF292 KDM3A PPP2R2A P4HB WDR26 PUM1 SYAP1 CORO1C LUC7L3 NUP58 KIF1B ABI1 WAC
BDP1 SLCO4A1 ACTN1 FXR1 BHLHE40 DNTTIP1 RTN4 CTNND1 CSNK1A1 ARIH1 SPRED2 PDE4D AFF4 DYRK1A RPL37A PRRC2C SLC20A1 GPAT3 CITED2 OSBPL8 ANKRD11 SRSF11 YWHAQ RB1CC1 RPL3

Decreased expression (100):
GAPDH VIM HSPA5 IMMP2L DLG1 CD44 STAT1 LDHA CADM2 POTEF IL1RAPL1 SEMA3C PABPC1 HSP90AA1 TSC22D1 EHBP1 EXOC4 DDX60L PARP14 TPT1 RIGI TANC2 SRGAP1 EIF2AK2 ZDHHC14
AHNAK ZC3HAV1 NUCKS1 RPLP0 ADGRG6 PRKDC VDAC1 TNS3 DPYD HNRNPA2B1 RASSF8 HMGA1 CANX TP63 EPHA4 TOP2A IFIT3 ACTG1 RPS23 PDIA3 MBNL2 ZMYND8 CENPF EFNA5 RPS24
PGK1 EIF3M RNF213 WARS1 COL5A2 IFIH1 CFAP299 PNPT1 SLC25A36 IFIT2 NPM1 GCLM SOD2 ZNF217 SMCHD1 ADAR OAS2 CDK6 SRGN USP34 TTC28 TMEM123 HSPD1 HSP90B1 DOCK11
DENND1A CSDE1 HNRNPK PLSCR1 IFI6 ANKRD17 SMC4 SLC25A5 CDK12 TUBB BRINP3 ARL6IP1 STXBP5 ANKIB1 RPL7A PSD3 ANXA1 BRWD1 FBXO11 TASOR2 TMSB4X APP DPH6 ARHGAP5 GPRC5A

Set: Sulfisoxazole_MIA PaCa-2
Sulfisoxazole perturbation in MIA PaCa-2 cell line (Tahoe Therapeutics)
